# Npcs Escs Hoxb Long-Range GSE159378 1

Organism: Mus musculus
Source: Enrichr library RNAseq Automatic GEO Signatures Mouse
Set type: genes differentially expressed between conditions of a GEO RNA-seq study

Up-regulated or higher (250):
Pdia5, Lamc1, Rab11fip4, Txnip, Nbr1, Scpep1, Heca, H2-Q7, Kidins220, Rack1, Cryz, Grina, Copb1, Pard6b, Btg1, Plxna2, Uevld, Uhrf2, Rictor, Atf6, Npl, Dapk1, Ctsz, Ptpn13, Aldoa,
Dmtf1, Npc1, Lamb1, Tmem72, Aldh6a1, Klb, Stx7, Fbxl20, Pex5, Fzd4, Flrt3, Fnbp4, Ehmt2, Stra8, Fndc3a, Sdk2, Gm15500, Pdgfra, Ank3, AC152063.15, Rsrc2, Hexa, H1f10, Tmem44, Nbeal1,
Add3, Dap, Ghr, Sparc, Apoe, Triml2, mt-Atp6, Hbp1, Tmem59, Trim24, Ctsl, Usp48, Zscan26, Ncoa3, Rassf8, Gpx3, Ndrg1, Aldh18a1, Rpl4, Rps24, Ccnl2, Primpol, Rec8, Lrpap1, Ctsa,
Ctsc, Col4a1, Crabp1, Srgn, Klf11, Cndp2, Rpl18a, Ivns1abp, Ppfibp2, Atp6v1b2, Rpl7, Igf2r, Snx2, Suclg2, Marf1, Bsg, Ddit3, Kmt2c, Mapk3, Prex1, Wipi1, Acsf2, Snx6, Mttp, Lgmn,
Ufl1, Sdcbp, Rbm47, Hkdc1, Eef1a1, Fabp3, Sdc4, Sfrp1, Rbm39, Flcn, Snhg11, Ca4, Oga, H1f0, Enpp1, Dock6, Hsp90b1, H3f3b, Trmt13, Glb1, Fbxl5, AW549877, mt-Co1, Pou2f1, Rps3a2,
Eno2, Nemp1, Rpsa, Phka2, Klhl24, Clk1, Crebrf, Sord, Itm2b, Rps3, Snd1, Setd5, Stxbp2, Asah1, mt-Co3, Ifi30, Rcn3, Neu1, Sun2, Bltp1, Whrn, Appl2, Mdm4, Golga4, Capn6,
Cdkn1b, Slc9a6, Eif4b, Cpt1a, Arnt, Gaa, Zfp773, Nemp2, Slc44a3, Got1l1, Rps14, Map3k4, Plod2, Esrp1, Naga, Rps4x, Oplah, Aplp1, Myo6, Serpinh1, Sft2d2, Emb, Lama1, Bnip3, Slc25a36,
Vill, Rpl26, Sema4g, Cenpa, Rhox5, Sfmbt2, Frs2, Retreg1, Cst3, Pld3, Sfi1, Hdac5, Vps13c, Nxf7, Fnip1, Col4a2, Psap, Mapk8ip3, Gm2a, Fnip2, Gpi1, Gata6, Fgfr2, Wnk2, Dhtkd1,
Rpl3-ps1, mt-Co2, Fam114a1, Pgk1, Cubn, P4hb, Gm29216, P4ha2, Gga2, Eml5, Hexb, Igfbp5, Gabarapl1, Rpl17, Pros1, Ypel2, St6galnac3, Dab2, Tra2a, Tnks, Ccni, Prkaa2, Ip6k1, Arl6ip1, P4ha1,
Gm7536, Mrc2, Golgb1, Ppp4r1l-ps, Ptprk, Lcorl, Mroh1, Cit, Gpc3, Eif4a2, Glul, Dnmt3l, Ezh1, Esco2, Sec23a, Fbxo15, Erdr1x, Tsc1, Slc17a5, Pdcd4, Eef2, Slc45a4, Hjurp, Insr, Ctsb

Down-regulated or lower (250):
Acta1, Mmp9, Hspa8, Eif4g2, Wdr1, Sf3b4, Atp2a2, Myo1c, Dido1, Myl12a, Cdk2ap1, Prmt1, Hcfc1, Plxna1, Set, Cdv3, Basp1, Ccn1, Arhgdia, Mdn1, Naa12, Wls, Wnt6, Txnrd1, Nnat,
Ppp4r1, Plaur, Igf2bp1, Bcar1, Tpm1, Akt1, Lgals1, Tuba1c, Nucleolin, Hspb1, Hnrnph1, Csf1, Pmp22, Tpm4, Nop2, Myh10, Dusp6, Podxl, Son, Itga3, Tnc, Rcc2, Ppa1, Dynll1, Tuba1b,
Acta2, Actn1, Jam2, Vcl, Plin2, Zdhhc5, Calm1, Ddx39a, Ranbp1, Crim1, Gm17131, Heatr1, Tfrc, Rnd3, Rbm3, Etv5, Zyx, Scube3, Ubtf, Marcksl1, Eif3b, Rbm14, Pgd, Gpx1, Lmnb1,
Itgb1, Enc1, Dusp5, Myc, Nop56, Bcam, Flnb, Fosl2, Anxa1, Rtn4, Nopchap1, Cited2, Tgfb1i1, Rnf128, Cald1, Errfi1, Slc38a4, Ywhab, Ahnak, Ccn2, Phlda1, Tagln, Hspd1, Rbmxl1, Lasp1,
Cdc42ep1, Zfp703, Ywhag, Ccnd1, Hspa4, Rbms1, Peg3, Wdr77, Mcm5, Srsf2, Pfn1, Trim28, Anxa2, Setd7, Tuba1a, Actg1, Serpine1, Srsf1, Tsc22d1, Tubb2b, Wdr6, Midn, Eif4e2, Snrpb, Plk2,
Krt8, Phldb2, Ncoa5, Hnrnpab, Msn, Actb, Rps4l, Dhx9, Cdh2, Ran, Cyp1b1, Trim35, Polr2a, Eif4g1, Fasn, Tpm2, Anxa3, Fen1, Phlda3, Ybx3, Fkbp10, Cavin1, Dnaja1, Actn4, Cnn2,
Csrp1, Zfp568, Zfhx2, Hnrnpm, Ctps1, Nuak1, Ankrd11, Tubb6, Tubb4b, Flnc, Zfp42, Emp1, Ddx5, Eif5a, Pa2g4, Ddx21, Myo10, Pdlim7, Thbs1, Rps6ka3, Eif4a1, G3bp2, Nolc1, Ajuba, Nes,
Ywhah, Bzw1, Zmiz1, Tlnrd1, Gli3, Srsf3, Cfl1, Srxn1, Epha2, Spred1, Bop1, Mdh2, Vcp, Utp20, Ldlr, Bmp1, Tsr1, Prss23, Ppia, Trp53, Col1a1, Tubb5, Hnrnpa2b1, Peg10, Gprc5a,
Sptan1, Uchl1, Rai1, Bgn, Unc5b, Abcf2, Cyb5b, Nanog, Vim, Hsph1, Tjp2, Ppp1r10, Aif1l, Krt18, Kctd10, Nme1, Mbd3, Rhob, Slc38a1, Gpc4, Edem3, Mybbp1a, Zdbf2, Srsf6, Ppm1g,
Hbegf, Pkdcc, Dbn1, Ywhaz, Dstn, Tpm3, Sfpq, Tmsb4x, Plec, Flna, Itgav, Vgf, Fn1, Septin11, Mat2a, Hnrnpu, Zc3h4, Fscn1, Col12a1, Myadm, Gm15459, Dgcr8, Tceal8, Coro1c, Tln1

Study: GSE159378
